Gene list: altretamine-3090
Species: Homo sapiens
Database: Harmonizome dataset CMAP Signatures of Differentially Expressed Genes for Small Molecules
Set type: small molecule perturbation
Association: gene-small molecule associations by differential expression of gene following small molecule perturbation
Measurement: gene expression by microarray

Increased expression (99):
ABLIM1 ABTB2 APLP2 ARHGAP44 ARID4B ATP11A ATP6AP2 ATP7B C3orf18 CASZ1 CBR3 CCDC181 CCDC71 CCL27 CD44 CDH11 CEACAM6 CELSR2 CHAT CLCN7 CNIH3 CNMD CNOT4 COBLL1 CPB2
CREM CRMP1 CTDSPL CTNND1 DCTN2 DIRAS3 DOCK5 EEF1D EEF1E1 EPHX1 ERAP1 ETV1 EZR FABP3 FBXO22 GAL GDPD5 GOSR2 HGF IFITM1 IL7R ING2 ITGB1BP2 KCNAB2 KCNJ1
KIAA0040 KRT8P12 LDB1 LEF1 LIME1 LUZP4 MAGOH2P MAK MAP4 MTHFSD MTRF1L NCLN NFKB2 NUCKS1 PDE4DIP PGK1 PMCH PMS2P3 PPP1R13L PSMD5 PTGER3 RAB27B RAB2A RPAIN RPLP2
SH3GL3 SLC24A1 SPTLC2 ST6GAL1 ST6GALNAC2 STOML1 STX2 SULT1A2 TNC TPH1 TPMT TRAM1 TWF1 TXN USP34 UTP18 VCX2 VDAC3 WAPL WSB1 XDH ZNF384 ZNF668 ZZEF1

Decreased expression (98):
- CRELD1 (CRELD disulfide isomerase 1)
- ATP8B2 (ATPase phospholipid transporting 8B2)
- TUBG2 (tubulin gamma 2)
- QSER1 (glutamine and serine rich 1)
- FGL1 (fibrinogen like 1)
- SGPP1 (sphingosine-1-phosphate phosphatase 1)
- NPM3 (nucleophosmin/nucleoplasmin 3)
- CPTP (ceramide-1-phosphate transfer protein)
- HDHD3 (haloacid dehalogenase like hydrolase domain containing 3)
- SOX12 (SRY-box transcription factor 12)
- MYL5 (myosin light chain 5)
- INPP5E (inositol polyphosphate-5-phosphatase E)
- ZNF41 (zinc finger protein 41)
- SLC2A9 (solute carrier family 2 member 9)
- FOXO4 (forkhead box O4)
- H2AC8 (H2A clustered histone 8)
- ASGR2 (asialoglycoprotein receptor 2)
- FURIN (furin, paired basic amino acid cleaving enzyme)
- CFAP69 (cilia and flagella associated protein 69)
- PSG4 (pregnancy specific beta-1-glycoprotein 4)
- VPS33A (VPS33A core subunit of CORVET and HOPS complexes)
- CPEB3 (cytoplasmic polyadenylation element binding protein 3)
- CIAO3 (cytosolic iron-sulfur assembly component 3)
- SLC12A9 (solute carrier family 12 member 9)
- FCHO1 (FCH and mu domain containing endocytic adaptor 1)
- MAP4K2 (mitogen-activated protein kinase kinase kinase kinase 2)
- MAPKBP1 (mitogen-activated protein kinase binding protein 1)
- LY6E (lymphocyte antigen 6 family member E)
- VILL (villin like)
- TSC22D4 (TSC22 domain family member 4)
- LTBP2 (latent transforming growth factor beta binding protein 2)
- BCORL1 (BCL6 corepressor like 1)
- TUT1 (terminal uridylyl transferase 1, U6 snRNA-specific)
- ACADSB (acyl-CoA dehydrogenase short/branched chain)
- ERCC2 (ERCC excision repair 2, TFIIH core complex helicase subunit)
- CNR2 (cannabinoid receptor 2)
- GNRH1 (gonadotropin releasing hormone 1)
- ZNF34 (zinc finger protein 34)
- CAMK4 (calcium/calmodulin dependent protein kinase IV)
- TCEA2 (transcription elongation factor A2)
- CHRNA9 (cholinergic receptor nicotinic alpha 9 subunit)
- TNFRSF12A (TNF receptor superfamily member 12A)
- PRF1 (perforin 1)
- ZNF701 (zinc finger protein 701)
- FRMD1 (FERM domain containing 1)
- KLHL27 (kelch like family member 27)
- MINAR1 (membrane integral NOTCH2 associated receptor 1)
- NAG18
- UNC13B (unc-13 homolog B)
- TAB1 (TGF-beta activated kinase 1 (MAP3K7) binding protein 1)
- CD37 (CD37 molecule)
- LOC390998
- PDLIM1 (PDZ and LIM domain 1)
- XYLT2 (xylosyltransferase 2)
- DNAJC28 (DnaJ heat shock protein family (Hsp40) member C28)
- CPNE7 (copine 7)
- DENND5B (DENN domain containing 5B)
- PLA2G15 (phospholipase A2 group XV)
- USB1 (U6 snRNA biogenesis phosphodiesterase 1)
- OPTN (optineurin)
- ELOA2 (elongin A2)
- SPINT1 (serine peptidase inhibitor, Kunitz type 1)
- TNNT1 (troponin T1, slow skeletal type)
- RIN1 (Ras and Rab interactor 1)
- RHBDF2 (rhomboid 5 homolog 2)
- CDKL1 (cyclin dependent kinase like 1)
- IFI6 (interferon alpha inducible protein 6)
- NT5M (5',3'-nucleotidase, mitochondrial)
- SPATA1 (spermatogenesis associated 1)
- ZNF574 (zinc finger protein 574)
- TRMT61A (tRNA methyltransferase 61A)
- BTBD2 (BTB domain containing 2)
- TMEM212 (transmembrane protein 212)
- COL9A2 (collagen type IX alpha 2 chain)
- PLA2G2A (phospholipase A2 group IIA)
- TIGD6 (tigger transposable element derived 6)
- TUFT1 (tuftelin 1)
- KLHDC4 (kelch domain containing 4)
- BTF3P11 (basic transcription factor 3 pseudogene 11)
- CPA2 (carboxypeptidase A2)
- CHRNA10 (cholinergic receptor nicotinic alpha 10 subunit)
- RPP25 (ribonuclease P/MRP subunit p25)
- ZNF862 (zinc finger protein 862)
- ELSPBP1 (epididymal sperm binding protein 1)
- TMC5 (transmembrane channel like 5)
- RNF25 (ring finger protein 25)
- EXOC6B (exocyst complex component 6B)
- ADAM15 (ADAM metallopeptidase domain 15)
- PLCD1 (phospholipase C delta 1)
- KHDRBS3 (KH RNA binding domain containing, signal transduction associated 3)
- BTF3P12 (basic transcription factor 3 pseudogene 12)
- TRAPPC14 (trafficking protein particle complex subunit 14)
- ITGA2 (integrin subunit alpha 2)
- STN1 (STN1 subunit of CST complex)
- SLITRK5 (SLIT and NTRK like family member 5)
- PIPOX (pipecolic acid and sarcosine oxidase)
- GRAMD1B (GRAM domain containing 1B)
- TRAF1 (TNF receptor associated factor 1)
